Organism: Homo sapiens
Source: Harmonizome dataset LINCS L1000 CMAP Signatures of Differentially Expressed Genes for Small Molecules
Set type: small molecule perturbation
Association: gene-small molecule associations by differential expression of gene following small molecule perturbation
Measurement: gene expression by L1000 assay

Increased expression (23):
SQSTM1, PHLDA2, THSD7A, CHI3L1, XIST, HMOX1, CCN2, RGCC, GPNMB, CYP1B1, SPP1, CTSB, VAT1, SCNN1A, LGALS3, FTH1, 1060P11.3, CXCL13, CTSL, GNPDA1, UGDH, CAPG, CTSD

Decreased expression (28):
- SOX9 (SRY-box transcription factor 9)
- TESC (tescalcin)
- HPRT1 (hypoxanthine phosphoribosyltransferase 1)
- RGS2 (regulator of G protein signaling 2)
- ODC1 (ornithine decarboxylase 1)
- PRDX4 (peroxiredoxin 4)
- PRKCH (protein kinase C eta)
- KLF2 (KLF transcription factor 2)
- CLC (Charcot-Leyden crystal galectin)
- DDX10 (DEAD-box helicase 10)
- RRAGD (Ras related GTP binding D)
- DHRS2 (dehydrogenase/reductase 2)
- MYH11 (myosin heavy chain 11)
- AKAP12 (A-kinase anchoring protein 12)
- H2BC8 (H2B clustered histone 8)
- POLG2 (DNA polymerase gamma 2, accessory subunit)
- RBP1 (retinol binding protein 1)
- HLA-DQB1 (major histocompatibility complex, class II, DQ beta 1)
- CLDN18 (claudin 18)
- ME2 (malic enzyme 2)
- FHL1 (four and a half LIM domains 1)
- LPAR6 (lysophosphatidic acid receptor 6)
- TFF1 (trefoil factor 1)
- ITPRID2 (ITPR interacting domain containing 2)
- ITGA6 (integrin subunit alpha 6)
- MN1 (MN1 proto-oncogene, transcriptional regulator)
- CRLF1 (cytokine receptor like factor 1)
- TKTL1 (transketolase like 1)

Set: BRD-A90451247_KU-60019_HCC515_24_h_3.33_um
